Organism: Homo sapiens
Source: Enrichr library LINCS L1000 Chem Pert
Set type: genes differentially expressed after treatment with a drug or compound
Resource: https://clue.io/

Up-regulated or higher (141):
- AASS (aminoadipate-semialdehyde synthase)
- ABCA4 (ATP binding cassette subfamily A member 4)
- ABCB4 (ATP binding cassette subfamily B member 4)
- ACVR1 (activin A receptor type 1)
- ADAMTS8 (ADAM metallopeptidase with thrombospondin type 1 motif 8)
- ADH5 (alcohol dehydrogenase 5 (class III), chi polypeptide)
- AKT1 (AKT serine/threonine kinase 1)
- AP3D1 (adaptor related protein complex 3 subunit delta 1)
- APC2 (APC regulator of Wnt signaling pathway 2)
- APEH (acylaminoacyl-peptide hydrolase)
- APOE (apolipoprotein E)
- ARHGAP19 (Rho GTPase activating protein 19)
- ARHGAP22 (Rho GTPase activating protein 22)
- ASMTL (acetylserotonin O-methyltransferase like)
- ASRGL1 (asparaginase and isoaspartyl peptidase 1)
- ATXN10 (ataxin 10)
- BHLHE40 (basic helix-loop-helix family member e40)
- BIRC2 (baculoviral IAP repeat containing 2)
- BRAP (BRCA1 associated protein)
- C19orf53 (chromosome 19 open reading frame 53)
- CA3 (carbonic anhydrase 3)
- CAPRIN1 (cell cycle associated protein 1)
- CAST (calpastatin)
- CAV2 (caveolin 2)
- CBLL1 (Cbl proto-oncogene like 1)
- CCL18 (C-C motif chemokine ligand 18)
- CD300A (CD300a molecule)
- CDC14A (cell division cycle 14A)
- CDC42EP1 (CDC42 effector protein 1)
- CDHR1 (cadherin related family member 1)
- CDKN2D (cyclin dependent kinase inhibitor 2D)
- CEP68 (centrosomal protein 68)
- CEP72 (centrosomal protein 72)
- CEP76 (centrosomal protein 76)
- CLEC4A (C-type lectin domain family 4 member A)
- CLU (clusterin)
- CNPPD1 (cyclin Pas1/PHO80 domain containing 1)
- COL16A1 (collagen type XVI alpha 1 chain)
- COLGALT2 (collagen beta(1-O)galactosyltransferase 2)
- CPD (carboxypeptidase D)
- CRY2 (cryptochrome circadian regulator 2)
- CUL9 (cullin 9)
- DCAF11 (DDB1 and CUL4 associated factor 11)
- DCK (deoxycytidine kinase)
- DDB2 (damage specific DNA binding protein 2)
- DGCR6L (DiGeorge syndrome critical region gene 6 like)
- DPF2 (double PHD fingers 2)
- DPYSL4 (dihydropyrimidinase like 4)
- DTNA (dystrobrevin alpha)
- EDDM3B (epididymal protein 3B)
- EIF3M (eukaryotic translation initiation factor 3 subunit M)
- ENSA (endosulfine alpha)
- EPHX2 (epoxide hydrolase 2)
- EPS8L2 (EPS8 signaling adaptor L2)
- ERAL1 (Era like 12S mitochondrial rRNA chaperone 1)
- ERLIN1 (ER lipid raft associated 1)
- ESR1 (estrogen receptor 1)
- ETV2 (ETS variant transcription factor 2)
- FAIM (Fas apoptotic inhibitory molecule)
- FAM135A (family with sequence similarity 135 member A)
- FBXL6 (F-box and leucine rich repeat protein 6)
- FLJ42627 (uncharacterized LOC645644)
- FOXL1 (forkhead box L1)
- GABBR2 (gamma-aminobutyric acid type B receptor subunit 2)
- GADD45B (growth arrest and DNA damage inducible beta)
- GAPDH (glyceraldehyde-3-phosphate dehydrogenase)
- GDF10 (growth differentiation factor 10)
- GHR (growth hormone receptor)
- GM2A (ganglioside GM2 activator)
- GNL3L (G protein nucleolar 3 like)
- GRID2 (glutamate ionotropic receptor delta type subunit 2)
- GRN (granulin precursor)
- GSG1 (germ cell associated 1)
- GTF2H3 (general transcription factor IIH subunit 3)
- GYS1 (glycogen synthase 1)
- HACL2 (2-hydroxyacyl-CoA lyase 2)
- HAVCR1 (hepatitis A virus cellular receptor 1)
- HOMER2 (homer scaffold protein 2)
- HS3ST3A1 (heparan sulfate-glucosamine 3-sulfotransferase 3A1)
- IER3 (immediate early response 3)
- IFT122 (intraflagellar transport 122)
- IFT20 (intraflagellar transport 20)
- IL15 (interleukin 15)
- IQGAP1 (IQ motif containing GTPase activating protein 1)
- ITGA2 (integrin subunit alpha 2)
- JPT2 (Jupiter microtubule associated homolog 2)
- KAT7 (lysine acetyltransferase 7)
- KCNF1 (potassium voltage-gated channel modifier subfamily F member 1)
- KCNJ12 (potassium inwardly rectifying channel subfamily J member 12)
- KCNJ3 (potassium inwardly rectifying channel subfamily J member 3)
- KHDRBS3 (KH RNA binding domain containing, signal transduction associated 3)
- KIF15 (kinesin family member 15)
- KIF5B (kinesin family member 5B)
- KIR2DS5 (killer cell immunoglobulin like receptor, two Ig domains and short cytoplasmic tail 5)
- LMO4 (LIM domain only 4)
- MIA2 (MIA SH3 domain ER export factor 2)
- MMP1 (matrix metallopeptidase 1)
- MPIG6B (megakaryocyte and platelet inhibitory receptor G6b)
- MS4A12 (membrane spanning 4-domains A12)
- MVB12B (multivesicular body subunit 12B)
- NKAPD1 (NKAP domain containing 1)
- NOX4 (NADPH oxidase 4)
- NR1H2 (nuclear receptor subfamily 1 group H member 2)
- NUP42 (nucleoporin 42)
- OGFRL1 (opioid growth factor receptor like 1)
- PAX4 (paired box 4)
- PDGFRA (platelet derived growth factor receptor alpha)
- PKP3 (plakophilin 3)
- PLCE1 (phospholipase C epsilon 1)
- PPFIBP2 (PPFIB scaffold protein 2)
- PPP1CC (protein phosphatase 1 catalytic subunit gamma)
- PPP1R17 (protein phosphatase 1 regulatory subunit 17)
- PRY (PTPN13 like Y-linked)
- PSMB8 (proteasome 20S subunit beta 8)
- PTK2B (protein tyrosine kinase 2 beta)
- PTMA (prothymosin alpha)
- PTN (pleiotrophin)
- PTPRC (protein tyrosine phosphatase receptor type C)
- RAP1GAP (RAP1 GTPase activating protein)
- RENBP (renin binding protein)
- RNASET2 (ribonuclease T2)
- SEC63 (SEC63 protein translocation regulator)
- SHC1 (SHC adaptor protein 1)
- SLC2A6 (solute carrier family 2 member 6)
- SNCA (synuclein alpha)
- STIMATE (STIM activating enhancer)
- SYNGR3 (synaptogyrin 3)
- TAFAZZIN (tafazzin, phospholipid-lysophospholipid transacylase)
- TANK (TRAF family member associated NFKB activator)
- TCP11L1 (t-complex 11 like 1)
- TENT4A (terminal nucleotidyltransferase 4A)
- TIMCC (TIM double twin CX3C motif chaperone)
- TLCD3A (TLC domain containing 3A)
- UBQLN2 (ubiquilin 2)
- VWA7 (von Willebrand factor A domain containing 7)
- ZSCAN5A (zinc finger and SCAN domain containing 5A)
- ZSWIM1 (zinc finger SWIM-type containing 1)
- ZWILCH (zwilch kinetochore protein)
- ZWINT (ZW10 interacting kinetochore protein)
- ZXDB (zinc finger X-linked duplicated B)
- ZXDC (ZXD family zinc finger C)

Down-regulated or lower (105):
ANKRD36BP2, ARMC8, ABHD2, CYSLTR2, NRSN2, NALF2, ADAM5, CCT6B, CDKL5, NTRK2, GFI1B, RPN1, ANXA5, DUSP3, CNTLN, DYRK4, FERMT2, ANKRD2, STAT5B, H2AZ2, FGFR2, CHKA, BABAM2, ELMO1, ZMYM2,
AMH, FYN, CD84, TOR1A, IKBKB, OXCT1, ART3, C7, HIF1A, FPGT, ADAM22, CAPN2, EGFR, EFCAB14, PIN1, HPGDS, IGSF3, GABRR2, KIFBP, BAD, CES3, ENOPH1, GABBR1, EED, CTSD,
HROB, KIAA0753, ANXA2, ACTR5, LSR, H2BC5, CD7, HPCAL4, BRCA2, MSH6, ATP6V1D, CENPA, GTF2A1, DEGS1, ATP2A3, BTN3A1, MYL9, CHMP2B, ATP9A, MNAT1, ARRB2, GNPAT, CNIH1, AMD1, TJP1,
DNAJC4, ACTB, DAXX, GUCY1A2, PPP1R13B, C2CD2, DDX27, ASGR2, COA1, JMJD6, ARL1, TIMM17B, COASY, MRPL19, ARHGEF40, ASB1, GRK3, KYAT3, FPR2, CD86, ZC2HC1C, CHIC2, ASAP3, CD47, MRPS2,
DNAJC9, ZNF862, NRTN, CD3G, COL4A6

Gene list: CPC012 MCF7 24H-BRD-K61717269-10.0
